Organism: Homo sapiens
Source: Enrichr library LINCS L1000 Chem Pert
Set type: genes differentially expressed after treatment with a drug or compound
Resource: https://clue.io/

Up-regulated or higher (25):
POLD4, SMC1A, CASP1, NAXD, BTD, CTBP2, DEXI, WASHC3, CDHR1, HERC6, FAM149B1, ARID1A, CDKN2D, GOLGB1, DTL, BAX, PTK2B, HNRNPF, ADH5, AKT1, BACE1, RASGRP2, CNTN1, ETS2, ERLIN1

Down-regulated or lower (29):
- CLEC1B (C-type lectin domain family 1 member B)
- ANK1 (ankyrin 1)
- AASDHPPT (aminoadipate-semialdehyde dehydrogenase-phosphopantetheinyl transferase)
- DUSP3 (dual specificity phosphatase 3)
- CES3 (carboxylesterase 3)
- HNRNPH3 (heterogeneous nuclear ribonucleoprotein H3)
- ASF1B (anti-silencing function 1B histone chaperone)
- EHMT1 (euchromatic histone lysine methyltransferase 1)
- IFT81 (intraflagellar transport 81)
- HFE (homeostatic iron regulator)
- NOX1 (NADPH oxidase 1)
- ANK2 (ankyrin 2)
- MAP2K2 (mitogen-activated protein kinase kinase 2)
- ALDOA (aldolase, fructose-bisphosphate A)
- ATF1 (activating transcription factor 1)
- EPB41L1 (erythrocyte membrane protein band 4.1 like 1)
- MFSD1 (major facilitator superfamily domain containing 1)
- MYL9 (myosin light chain 9)
- DLEC1 (DLEC1 cilia and flagella associated protein)
- ATP5MG (ATP synthase membrane subunit g)
- NPRL2 (NPR2 like, GATOR1 complex subunit)
- ITM2B (integral membrane protein 2B)
- CCL5 (C-C motif chemokine ligand 5)
- GINS2 (GINS complex subunit 2)
- CACNB1 (calcium voltage-gated channel auxiliary subunit beta 1)
- ZSCAN18 (zinc finger and SCAN domain containing 18)
- INTS3 (integrator complex subunit 3)
- ALDH7A1 (aldehyde dehydrogenase 7 family member A1)
- ZSCAN2 (zinc finger and SCAN domain containing 2)

Gene list: CPC003 PC3 24H-butein-10.0
